Gene list: LJP005 HEPG2 24H-dovitinib-0.37
Species: Homo sapiens
Database: Enrichr library LINCS L1000 Chem Pert
Set type: genes differentially expressed after treatment with a drug or compound
Resource: https://clue.io/

Up-regulated or higher (45):
- ALDH2 (aldehyde dehydrogenase 2 family member)
- ARHGEF2 (Rho/Rac guanine nucleotide exchange factor 2)
- ASNS (asparagine synthetase (glutamine-hydrolyzing))
- ATF4 (activating transcription factor 4)
- CEACAM5 (CEA cell adhesion molecule 5)
- CEMIP (cell migration inducing hyaluronidase 1)
- CHN2 (chimerin 2)
- COBL (cordon-bleu WH2 repeat protein)
- COTL1 (coactosin like F-actin binding protein 1)
- DDIT4 (DNA damage inducible transcript 4)
- DNAJC12 (DnaJ heat shock protein family (Hsp40) member C12)
- EIF4EBP1 (eukaryotic translation initiation factor 4E binding protein 1)
- EPB41L3 (erythrocyte membrane protein band 4.1 like 3)
- ETV5 (ETS variant transcription factor 5)
- FCGBP (Fc gamma binding protein)
- FGFR2 (fibroblast growth factor receptor 2)
- GALNT12 (polypeptide N-acetylgalactosaminyltransferase 12)
- GARS1 (glycyl-tRNA synthetase 1)
- GSE1 (Gse1 coiled-coil protein)
- IKBKE (inhibitor of nuclear factor kappa B kinase subunit epsilon)
- JCHAIN (joining chain of multimeric IgA and IgM)
- KIAA0485
- LMO3 (LIM domain only 3)
- LXN (latexin)
- LY96 (lymphocyte antigen 96)
- LYZ (lysozyme)
- MT1M (metallothionein 1M)
- MTHFD2 (methylenetetrahydrofolate dehydrogenase (NADP+ dependent) 2, methenyltetrahydrofolate cyclohydrolase)
- MYO10 (myosin X)
- NIBAN1 (niban apoptosis regulator 1)
- NRN1 (neuritin 1)
- NUPR1 (nuclear protein 1, transcriptional regulator)
- OSBPL10 (oxysterol binding protein like 10)
- PCK2 (phosphoenolpyruvate carboxykinase 2, mitochondrial)
- PCP4 (Purkinje cell protein 4)
- PHGDH (phosphoglycerate dehydrogenase)
- RARRES1 (retinoic acid receptor responder 1)
- RGS1 (regulator of G protein signaling 1)
- RRAGD (Ras related GTP binding D)
- SEL1L3 (SEL1L family member 3)
- SNX11 (sorting nexin 11)
- TFF3 (trefoil factor 3)
- UBE2J1 (ubiquitin conjugating enzyme E2 J1)
- WARS1 (tryptophanyl-tRNA synthetase 1)
- XPOT (exportin for tRNA)

Down-regulated or lower (24):
- BMP2 (bone morphogenetic protein 2)
- CA12 (carbonic anhydrase 12)
- CD24 (CD24 molecule)
- CDC42 (cell division cycle 42)
- EFEMP1 (EGF-like fibulin extracellular matrix protein 1)
- EREG (epiregulin)
- ID3 (inhibitor of DNA binding 3)
- IDI1 (isopentenyl-diphosphate delta isomerase 1)
- IGFBP7 (insulin like growth factor binding protein 7)
- LAPTM4B (lysosomal protein transmembrane 4 beta)
- MKI67 (marker of proliferation Ki-67)
- NDRG1 (N-myc downstream regulated 1)
- NPY (neuropeptide Y)
- NUSAP1 (nucleolar and spindle associated protein 1)
- PLK1 (polo like kinase 1)
- RSRP1 (arginine and serine rich protein 1)
- S100A2 (S100 calcium binding protein A2)
- S100A4 (S100 calcium binding protein A4)
- SFN (stratifin)
- STK3 (serine/threonine kinase 3)
- TCL1A (TCL1 family AKT coactivator A)
- TIMP3 (TIMP metallopeptidase inhibitor 3)
- XIST (X inactive specific transcript)
- YWHAE (tyrosine 3-monooxygenase/tryptophan 5-monooxygenase activation protein epsilon)
